Organism: Homo sapiens
Source: Enrichr library LINCS L1000 Chem Pert
Set type: genes differentially expressed after treatment with a drug or compound
Resource: https://clue.io/

Up-regulated or higher (50):
PRAMEF12, SLC29A1, ZSCAN16, WFDC8, ZRSR2, PPP1CA, PLSCR2, NOX1, RENBP, RIMS2, ZZEF1, TCFL5, ZNF84, RB1, LAMA2, PRKCI, NPAS2, BNIP3, TSKU, ZNHIT6, FBXO11, COPZ1, POLR1HASP, ZNRF4, ADCK2,
TCF3, IFNGR1, PGAM1, HLA-DRA, HNF4A, ZNF839, ZYX, KLHL9, ZSCAN12, ZNF93, ZNHIT3, RNASEH2A, CYLD, SSTR3, ZNHIT1, LSM7, IL12A, PRAMEF11, ZNF79, GJB3, RFX1, PPP6R1, ZPBP, PSG3, ZP2

Down-regulated or lower (43):
- ACAP1 (ArfGAP with coiled-coil, ankyrin repeat and PH domains 1)
- ADGRE5 (adhesion G protein-coupled receptor E5)
- ARID5B (AT-rich interaction domain 5B)
- BAX (BCL2 associated X, apoptosis regulator)
- BTG3 (BTG anti-proliferation factor 3)
- CASKIN2 (CASK interacting protein 2)
- CASP2 (caspase 2)
- CCDC144A (coiled-coil domain containing 144A)
- CDC45 (cell division cycle 45)
- CDIP1 (cell death inducing p53 target 1)
- CDK1 (cyclin dependent kinase 1)
- CEP83 (centrosomal protein 83)
- CLSTN1 (calsyntenin 1)
- CLTA (clathrin light chain A)
- CNOT6 (CCR4-NOT transcription complex subunit 6)
- COG7 (component of oligomeric golgi complex 7)
- CRIPT (CXXC repeat containing interactor of PDZ3 domain)
- CYP39A1 (cytochrome P450 family 39 subfamily A member 1)
- DFFB (DNA fragmentation factor subunit beta)
- DNAH3 (dynein axonemal heavy chain 3)
- E2F4 (E2F transcription factor 4)
- EAF2 (ELL associated factor 2)
- EVA1B (eva-1 homolog B)
- EXOC2 (exocyst complex component 2)
- FAM163A (family with sequence similarity 163 member A)
- GPATCH2L (G-patch domain containing 2 like)
- HADHB (hydroxyacyl-CoA dehydrogenase trifunctional multienzyme complex subunit beta)
- HNRNPH2 (heterogeneous nuclear ribonucleoprotein H2)
- IQGAP1 (IQ motif containing GTPase activating protein 1)
- KRT10 (keratin 10)
- LINC00588 (long independently transcribed non-coding RNA 588)
- PIN1 (peptidylprolyl cis/trans isomerase, NIMA-interacting 1)
- PLS1 (plastin 1)
- PSMB10 (proteasome 20S subunit beta 10)
- PUDP (pseudouridine 5'-phosphatase)
- QTMAN (queuosine-tRNA mannosyltransferase)
- SGCB (sarcoglycan beta)
- SLC35F6 (solute carrier family 35 member F6)
- SMNDC1 (survival motor neuron domain containing 1)
- SPR (sepiapterin reductase)
- TSPAN6 (tetraspanin 6)
- TXNDC9 (thioredoxin domain containing 9)
- VPS51 (VPS51 subunit of GARP complex)

Gene list: CPC007 VCAP 6H-BRD-K05326558-10.0
